Genes Changed In dSPNs Of zQ175DN Vs WT PMID32681824
Mus musculus, Enrichr library HDSigDB Mouse 2021

Study: PMID:32681824
Set type: gene signatures collected for Huntington's disease research
Resource: https://www.hdinhd.org/

Genes (603):
Abat Abi1 Abi2 Ablim1 Ablim2 Acap2 Actn2 Acvr1 Acyp2 Adam23 Adarb2 Adcy5 Adcy9 Adgrb1 Adgrl3 Aff3 Agbl4 Ago4 Ahi1 Akap8l Akap9 Alcam Ank2 Ankrd13a Ankrd33b
Anks1b Ano3 Ano4 Ap2b1 Arel1 Arglu1 Arhgap10 Arhgap20 Arhgap32 Arhgap33 Arid3b Arid5b Arl15 Arpp19 Arpp21 Arsb Asic2 Astn2 Atf6 Atp1a3 Atp2a2 Atp2b1 Atp6v0b Atp6v1h Atp9a
Atxn1 Atxn7l1 Auts2 B3galt1 Baiap2 Baz2b Bcl11a Bcl11b Bcl2 Bcr Bicd1 Braf Brinp3 Btaf1 C2cd5 Cacna1a Cacna1c Cacna1d Cacna1e Cacna2d3 Cacnb2 Cacng3 Cacng4 Calm2 Camk1d
Camk2a Camk2b Camk4 Camkk2 Camkv Camta1 Cap1 Cap2 Cbx4 Ccdc88c Ccnt2 Cdh11 Cdh12 Cdh18 Cdh4 Cdh8 Cdh9 Cdk14 Cdk17 Cdkl5 Celf1 Celf2 Celf3 Celf4 Celf5
Chd2 Chd9 Chn1 Chst11 Chsy3 Ckb Clvs1 Cmip Cnksr2 Cnr1 Cntn4 Cntn5 Cntn6 Cntnap3 Cobl Coch Col25a1 Coro2b Cracdl Crocc Csmd2 Csmd3 Cttnbp2 Cx3cl1 Cyfip2
Cyld Dab1 Dach1 Dcc Dclk1 Dgkb Dgkg Dgkh Diaph2 Dip2b Dip2c Dlc1 Dlg2 Dlg4 Dlgap2 Dlgap3 Dmd Dmtn Dnajc1 Dnajc6 Dnmt3a Dock4 Dok6 Dpp10 Dpy19l3
Drd1 Dscaml1 Dync1i1 Ebf1 Edil3 Eefsec Efr3b Ehbp1 Eif4g3 Elapor1 Elmo1 Elmod1 Eml5 Enah Epb41l1 Epha6 Epha7 Erbb4 Erc2 Esrrg Etnk1 Etv5 Exoc6b Fam110b Fam184b
Fcho1 Fgf14 Fnbp1l Foxn3 Foxo1 Foxp1 Frmd4a Frmd4b Frmd5 Fstl5 Fus Gab2 Gabra4 Gabrb2 Gabrd Galnt16 Galnt17 Galnt18 Garem1 Garnl3 Gli3 Gmds Gnal Gnao1 Gnb5
Gng7 Gpc6 Gpm6a Gpm6b Gpr137c Gpr149 Gpr158 Gpr63 Gprasp1 Greb1l Gria1 Gria2 Gria3 Gria4 Grid1 Grik2 Grin2b Grip1 Grm1 Grm3 Grm5 Grm7 Grm8 Gsg1l Gsk3b
Hcn1 Hecw1 Hecw2 Hivep2 Hivep3 Homer1 Hs2st1 Hs6st3 Hspa4 Htr2c Icam5 Igsf11 Igsf9b Il1rapl1 Ildr2 Impg1 Inf2 Inpp4a Iqgap2 Itga9 Itpka Itpr1 Jak2 Jakmip1 Jarid2
Jcad Jmjd1c Kalrn Kcnab1 Kcnd2 Kcnh1 Kcnh4 Kcnh7 Kcnip2 Kcnip3 Kcnip4 Kcnk2 Kcnq5 Kctd1 Kctd16 Kctd17 Kctd8 Kdm3a Kdm7a Khdrbs2 Kif26b Kif5a Klf12 Klhl2 Ldb2
Ldlrad4 Lhfpl3 Lmo2 Lmo3 Lmo7 Lmtk2 Lpp Lrfn2 Lrp1b Lrrc7 Lrrk2 Lrrtm4 Lsamp Lzts1 Lzts3 Magi1 Magi2 Man1a2 Man2a1 Map7 Mapk1 Mapk4 Mark2 Matk Mbnl1
Mbnl2 Mbtd1 Mdga2 Mdk Meis1 Meis2 Mgat4c Mgll Mink1 Mllt3 Mmp16 mt-Atp6 mt-Co1 mt-Co2 mt-Co3 Mtcl1 Myo5a Myt1l Nagk Nbea Ncam2 Nckap1 Ndfip2 Ndrg4 Nebl
Nedd4l Negr1 Nell2 Neto1 Neto2 Nexn Ngef Nin Nlgn1 Nova2 Npas2 Npas3 Nptn Nr3c2 Nrg1 Nrg3 Nrxn1 Ntrk2 Ntrk3 Olfm3 Onecut2 Opcml Osbp2 Osbpl10 Osbpl8
Otud7a P4ha1 Pard3 Pbx1 Pcdh10 Pcdh11x Pcdh7 Pcdh9 Pcmtd1 Pcp4 Pcsk2 Pde10a Pde1b Pde1c Pde4a Pde4dip Pde7b Pde8b Pdzd2 Pdzd4 Pdzrn4 Peli1 Penk Per1 Per2
Pfkfb3 Phactr1 Phex Phf24 Pias1 Pid1 Pitpnc1 Pkig Plcb1 Pld5 Plekhm3 Plk2 Plp1 Plppr5 Plxna2 Pmepa1 Pnisr Polr2a Pou6f2 Ppfia2 Ppp1r16b Ppp1r1a Ppp1r1b Ppp1r9a Ppp2r2a
Ppp2r3a Ppp3ca Ppp4r4 Prelid3a Prickle1 Prickle2 Prkar1b Prkcb Prkd1 Psd3 Psip1 Ptch1 Ptchd4 Ptk2b Ptn Ptpn11 Ptpn5 Ptprd Ptprn Ptprt R3hdm1 Rab3c Ralgapa2 Ralgps1 Ralgps2
Ralyl Ranbp2 Rap1gap Rapgef4 Rarb Rasal2 Rasgef1a Rasgrp2 Rbfox1 Rbfox2 Rbfox3 Rbm25 Rcan2 Reln Rerg Rgs11 Rgs17 Rgs20 Rgs7 Rgs7bp Rgs9 Rhobtb2 Ric8b Rimbp2 Ripor2
Rnf112 Rnf144a Rnf150 Rnf180 Rnf207 Robo1 Rock2 Ror1 Rps6ka5 Runx2 Ryr1 Ryr3 Samd5 Scamp1 Scaper Scn3a Scn4b Scn9a Sec14l1 Sema6d Serpine2 Setbp1 Sez6 Sfmbt2 Sfpq
Sgcd Sgcz Sgk1 Sgk3 Sgsm1 Sgsm2 Sh3kbp1 Sh3rf2 Shc3 Shisa9 Sik2 Sik3 Sipa1l1 Slc22a23 Slc24a2 Slc25a25 Slc2a13 Slc4a10 Slc4a4 Slc6a6 Slc8a3 Slc9a9 Slmap Smad3 Smad4
Smap2 Smg5 Smyd3 Snca Snrpn Sntb2 Sntg2 Snx25 Sorbs1 Sorbs2 Sorcs2 Spata13 Spock3 Spred1 Spred2 Sptbn1 Srgap1 Srgap3 Srpk1 Srrm4 Srrt Srsf7 Ssbp4 St6galnac5 Stag1
Stk32a Stmn2 Stox2 Strip2 Strn Stxbp5l Stxbp6 Svop Syn3 Syndig1 Synpo2 Syp Syt1 Syt6 Tacc1 Tbc1d4 Tbc1d8 Tcaf1 Tcf4 Tenm1 Tenm3 Tesc Tgfa Thrb Thsd7a
Tle4 Tlk1 Tmeff2 Tmem117 Tmem178b Tmem191 Tnik Tnr Tnrc6b Tox Tpm1 Traip Trank1 Trim9 Trpc7 Tspan7 Ttc14 Ttc3 Ttc8 Ttll11 Ttr Ttyh1 Tusc3 Ubash3b Ube3a
Ubn2 Unc13a Unc13c Unc79 Upp2 Usp29 Ust Uxs1 Vav3 Vcl Vmp1 Vrk1 Vsnl1 Vti1b Wdfy3 Wipf3 Wwc1 Xpr1 Ypel2 Zbtb20 Zc3h12c Zdhhc14 Zeb1 Zfhx3 Zfyve28
Zmat4 Zmynd8 Znrf1
